# Low-Complexity Hnrnpg Co-Transcriptional Pausing GSE114311 2

Organism: Homo sapiens
Source: Enrichr library RNAseq Automatic GEO Signatures Human
Set type: genes differentially expressed between conditions of a GEO RNA-seq study

Up-regulated or higher (250):
AARD, ABCA13, ABHD14A-ACY1, AC006042.8, AC007875.2, ACYP1, ADAM1A, ADAMTS1, ADAMTSL1, ADORA2B, AGPAT4, AGTR1, ALDH1L2, ANG, ANKRD10, ANKZF1, ANXA13, AOAH, AP006285.1, AP006285.2, APEH, ARMS2, ASNS, ASNSP1, ASS1,
ATF3, ATF4, ATP5PDP4, ATP6V1C2, B4GALT1, BNIP3, C11orf96, C8orf34, CA12, CA2, CARS1, CCDC158, CCND1, CCND2, CD53, CDK5RAP3, CDS2, CERS5, CFAP299, CHIAP3, CITED1, CKMT1A, CNGA4, CNPY1, COA5,
COLQ, CREB3L4, CRYGS, CTB-60B18.6, CTD-2179L22.1, CTDSP2, CTH, CXCL8, CYLC2, CYP19A1, DDX11L1, DGAT2, DHRS11, DPAGT1, DPP4, DUSP5, EFHD1, EGR2, ELMO1, FAM163A, FAM238A, FBXO24, FBXO36, FOSB, GAB2,
GABBR1, GAP43, GDF7, GEM, GLA, GNG4, GOLGA6L10, GON7, GPRC5A, GSTM3P1, GSTM4, GYG2, H1-0, HERPUD1, HEY1, HK2, HSPA12A, IAPP, IDSP1, IGF2BP2, IGFBPL1, IL6R, INSIG1, INSL4, INSM1,
JAG1, KCNAB3, KHDRBS3, KLF9, KLHDC2, KLK1, LAMA4, LDHA, LEKR1, LINC03124, LITAF, LRATD2, LRIT3, LY6G6C, MAMLD1, MILR1, MKRN1, MMD, MRAS, MTHFD2, MUSTN1, MYBPC2, MYO16, MYOM2, NAALADL2,
NHSL1, NIBAN1, NMRK1, NOTCH4, NPIPB15, NPIPB4, NPM1P39, NPNT, NRN1, NSG1, NTMT2, NUS1P2, NUTF2, OLFML2A, OR6E1P, OR7E14P, OVOS2P, PAPSS2, PDGFB, PDGFRA, PDLIM1, PGD, PITPNC1, PLA2R1, PLAC1,
PPFIBP2, PPIAP3, PPIAP9, PPM1J, PPP1R3E, PPT2, PRKCB, PRKD1, PSAT1, PTGES3L, PTX3, RAD51L3-RFFL, RASSF4, RBBP7, REEP5, RGS16, RIMS3, RNF180, RP11-153I24.5, RP11-155G14.5, RP11-15J10.1, RP11-40F6.1, RP11-434D12.1, RP11-468E2.2, RP11-51F16.9,
RP11-62J1.3, RP11-677M14.5, RP4-713B5.2, RP5-1063M23.3, RPL19P20, RPL9P8, RPRD1B, RPS20P33, SAMD4A, SARAF, SDHAF3, SEPTIN4, SERPINE2, SERPINF1, SFTA3, SFTPD, SGPP2, SIAH2, SLC16A14, SLC1A4, SLC23A2, SLC2A3, SLC37A4, SLC44A3-AS1, SLC7A3,
SMAP2, SMIM10L2A, SMIM43, SMYD3, SPINK2, SPOCK1, SPTSSA, ST3GAL5, ST8SIA6, STUM, SULF1, SULT1A4, SYBU, TANGO6, TBL1X, TBP, TCF24, TEX56P, TIMP3, TM4SF20, TMA7, TMEM100, TMEM158, TMEM43, TMEM69,
TMEM78, TMTC4, TNC, TNFRSF10A, TP53INP2, TP53TG3, TRAF1, TRHDE, TRIM9, TRNP1, TSPAN7, TUBA1A, UBE2QL1, ULK4P1, UOX, VDAC1, VEGFA, WDR59, WNT8B, XBP1, XBP1P1, YARS1, YY2, ZCCHC12, ZIC3

Down-regulated or lower (250):
ABCC11, ABCC13, AC005086.3, AC009950.1, AC023283.1, AC084219.2, AC105052.1, ADAMTS12, ADPRH, ALOX12P1, AMIGO1, ANKDD1A, ANKRD20A8P, ANO7L1, AP000593.5, AP000687.1, AP005901.1, APOBEC3H, AXDND1, B3GNT3, BMP5, BTG2, BTN1A1, C2, C6orf132,
C8orf74, CD200R1, CD6, CDH10, CFAP53, CH507-9B2.4, CHURC1-FNTB, CICP20, CIMAP2, COMMD3-BMI1, CPB1, CPNE9, CSF1R, CTC-412M14.5, CTD-3214H19.16, CTNNA2, CYP2E1, CYP4F3, CYP8B1, DDX18P1, DDX25, DHX9P1, DNAH10, DNAH10OS, DNALI1,
DPYS, DRC11L, DYRK1A, ECRG4, EFHB, EFL1P1, EIF2S2P4, ELAVL3, ELF3, EMILIN2, ENPP7P12, EVI2A, FAM120C, FAM186B, FAM3C2P, FAM81B, FAS, FAT4, FLRT3, FRG2B, GALNT8, GARIN1B, GEMIN8P4, GGTA2P, GNL3L,
GOLIM4, GPR75, GRHL3, GRIA4, GTF2IRD2B, GYS2, H3C14, H3C15, HERC2P10, HLA-DQA1, ICAM1, ID2, IGFL2, IL31, INO80D, INPP5D, IQUB, ITGAL, ITPRIPL2, KB-1980E6.2, KCNJ2, KCNK12, KCNK13, KLHL11, KRT28,
KRTDAP, LCT, LHFPL4, LILRA6, LRRC37A5P, LRRFIP1P1, LRTM3, LYG1, MARVELD2, MDM2, MGAM2, MISFA, MLH3, MR1, MRC1, MSX2, MXD1, MYH3, MYLIP, MYO18B, NDUFA3P1, NEUROD2, NHERF4, NKAIN2, NOL9,
OCLM, OR11H7, ORMDL3, OTOA, PALM2AKAP2, PCDH17, PCDHB15, PCDHB2, PFN1P3, PIWIL4, PLEKHS1, PLK2, PLSCR2, POLR2J2, POMK, PPP5D1P, PRKXP1, PTCRA, RAB7B, RASGRP4, RBM15, RBMX, RCBTB2, RCSD1, RFPL4A,
RIPOR3, RORC, RP11-108O10.8, RP11-113K21.3, RP11-167N4.5, RP11-178C3.1, RP11-195B21.3, RP11-203L2.3, RP11-216N14.7, RP11-382D8.5, RP11-483G21.3, RP11-488L18.3, RP11-497H16.5, RP11-526D8.7, RP11-611O2.3, RP11-697E2.6, RP13-33H18.1, RP4-613B23.5, RP4-803A2.1, RP4-816N1.8, RPL23AP1, RPL23AP47, RPL6P2, SAMD9, SAXO1,
SDR42E1, SLC11A1, SLC13A5, SLC17A8, SLC35G6, SLC9C2, SMAD7, SMCR8, SNRPGP15, SOX10, SOX4, SPATA18, SPATA31G1, SPDYE1, SPDYE2B, SPMAP2L, ST6GALNAC2, ST8SIA5, SUMO2P17, TACSTD2, TAF3, TAF7L, TAS2R6P, TBX20, TBX3,
TCL1A, TEKT3, TEX14, TGM4, THRB, TIAM1, TLR6, TLX1, TMC5, TMPPE, TNFRSF10D, TPTE2P5, TRGV5, TSNAX-DISC1, TTC36, TTC6, TUBBP1, TULP4, URGCP-MRPS24, WBP2NL, XG, XXCOS-LUCA11.5, ZFHX3, ZNF136, ZNF17,
ZNF317, ZNF329, ZNF35, ZNF420, ZNF426, ZNF460, ZNF461, ZNF530, ZNF543, ZNF549, ZNF557, ZNF564, ZNF568, ZNF585B, ZNF586, ZNF613, ZNF625, ZNF70, ZNF701, ZNF724, ZNF737, ZNF772, ZNF79, ZNF805, ZNF880

Study: GSE114311
